Experiment: FOXD3 OE MOUSE GSE58960 CREEDSID GENE 1415 DOWN
Species: Mus musculus (genes given as human orthologs)
Database: ChEA3 benchmark signatures
Content: genes that go down after a single transcription factor is knocked out, knocked down or overexpressed (GEO study)

Genes (274):
AARD, ACADM, ACOT9, ACTL6A, ACTN4, ADGRE5, AHCY, AK2, APOE, ASNS, B3GALNT1, BCCIP, BMP4, BMS1, BRCA2, BTG1, CACYBP, CALCOCO2, CBR3, CCNB1, CCNB1IP1, CCNB2, CCPG1, CCT5, CD9,
CDC20, CDC5L, CDCA3, CDT1, CEP55, CFAP20, CFDP1, CHCHD10, CHMP1A, CHORDC1, CISD1, CISD3, CKB, CKS2, CLK1, COX4I1, COX5A, COX6A1, CRELD2, CRIPTO, CSRP2, CST3, CTH, CTNNA1, DAP3,
DDC, DENND2C, DHX16, DHX40, DKC1, DPPA2, DPPA4, DYRK3, EED, EEF1B2, EFTUD2, EI24, EIF1, EIF2S2, EIF4A2, EIF5, ELOVL5, EMP1, ENAH, ERAS, ESCO2, ETFB, ETV5, EZH2, FABP3,
FAM117A, FAM169A, FAM25C, FAU, FBLIM1, FBXO15, FBXO5, FIG4, FUBP3, FYRD1, G3BP2, GABARAPL2, GABPA, GCSH, GJB3, GLI2, GLUD1, GNL3, GPX1, GSTA4, GTSF1L, HAT1, HAUS7, HCK, HNRNPU,
HNRNPUL1, HPRT1, HSP90AA1, HSP90AB1, HSP90B1, HSPA8, HSPB1, IFITM1, IFITM2, IFITM3, IGF2BP2, IGFBP2, IMPDH2, INHBB, KAT6B, KDM3A, KLF10, KLF2, KLF4, KLF5, L1TD1, LAGE3, LAP3, LASP1, LGALS3,
LIG1, LRRC34, LTV1, LY75, MACROH2A1, MAGEB16, MANBA, MAP2K1, MCM3AP, MCM4, MFGE8, MORC1, MORC3, MREG, MSH6, MTF2, MYL11, NANOG, NDUFA6, NDUFA8, NFATC2IP, NFKBIA, NGDN, NOCT, NPL,
NUCKS1, NUDT4, NUP93, OAZ1, OOEP, PABPN1, PAPOLG, PARP1, PCNA, PCOLCE, PCOLCE2, PDHA1, PDK1, PDPK1, PERP, PFKP, PGAM1, PHC1, PICALM, PLRG1, PNN, PNO1, POLR1C, POLR2B, POLR2I,
POU4F2, PPIA, PRDM14, PRKCI, PRR13, PRR14L, PSMA4, PSMB7, PTGES3, PTTG1, RAB9A, RALBP1, RARS1, RBBP5, RELL1, RMND5B, RNASEH2B, RPA1, RPL10, RPL28, RPL39L, RPL6, RPN1, RPS26, RPS4X,
RPS4XP3, RPS7, RUVBL1, S100A6, SALL4, SAP30, SCPEP1, SDHB, SENP3, SETX, SFR1, SGK1, SIRT1, SLC25A20, SLC2A3, SLC38A4, SMARCA5, SMIM14, SNHG3, SNHG6, SNX2, SOD2, SOX2, SPP1, SRP72,
SUGT1, TBX3, TCEA3, TCL1A, TDH, TDP2, TDRP, TEAD1, TET1, TET2, TEX10, TFAP2C, TFCP2L1, THUMPD1, TJP2, TNS3, TPD52, TRAPPC8, TRIM25, TRIML1, TRIP12, TUBA1B, TUBA4A, TUBB2B, UBA3,
UBA52, UBALD2, UBE2A, UBE2C, UBL3, UBR5, UBXN1, UBXN2A, UPP1, URAHP, USP48, USP7, VDAC1, WASF1, WFDC2, WSB1, WTAP, XBP1, XRCC5, ZFP36L1, ZFP42, ZIC3, ZMYM1, ZWILCH
